LJP005 HEPG2 24H-BYL719-10
Homo sapiens, Enrichr library LINCS L1000 Chem Pert

Set type: genes differentially expressed after treatment with a drug or compound
Resource: https://clue.io/

Up-regulated or higher (75):
- MTA1 (metastasis associated 1)
- OSBPL1A (oxysterol binding protein like 1A)
- AKR1C2 (aldo-keto reductase family 1 member C2)
- UGDH (UDP-glucose 6-dehydrogenase)
- TNS3 (tensin 3)
- PCK2 (phosphoenolpyruvate carboxykinase 2, mitochondrial)
- APOA2 (apolipoprotein A2)
- IGFBP1 (insulin like growth factor binding protein 1)
- AHSG (alpha 2-HS glycoprotein)
- UGCG (UDP-glucose ceramide glucosyltransferase)
- GSN (gelsolin)
- STC2 (stanniocalcin 2)
- GLUL (glutamate-ammonia ligase)
- ANKRD36B (ankyrin repeat domain 36B)
- FMO5 (flavin containing dimethylaniline monoxygenase 5)
- THBD (thrombomodulin)
- FABP1 (fatty acid binding protein 1)
- FGG (fibrinogen gamma chain)
- TF (transferrin)
- PLPP3 (phospholipid phosphatase 3)
- SRC (SRC proto-oncogene, non-receptor tyrosine kinase)
- HSD17B11 (hydroxysteroid 17-beta dehydrogenase 11)
- TM4SF1 (transmembrane 4 L six family member 1)
- FGA (fibrinogen alpha chain)
- DPP4 (dipeptidyl peptidase 4)
- CPD (carboxypeptidase D)
- TMEM176A (transmembrane protein 176A)
- GDPD5 (glycerophosphodiester phosphodiesterase domain containing 5)
- SLC2A10 (solute carrier family 2 member 10)
- EDN1 (endothelin 1)
- EPAS1 (endothelial PAS domain protein 1)
- RBP4 (retinol binding protein 4)
- FST (follistatin)
- IFITM1 (interferon induced transmembrane protein 1)
- MAP2K5 (mitogen-activated protein kinase kinase 5)
- SH3BP4 (SH3 domain binding protein 4)
- TRA2A (transformer 2 alpha homolog)
- ARID5B (AT-rich interaction domain 5B)
- IL17RB (interleukin 17 receptor B)
- SDC2 (syndecan 2)
- ST6GAL1 (ST6 beta-galactoside alpha-2,6-sialyltransferase 1)
- C5 (complement C5)
- CTSZ (cathepsin Z)
- BDH1 (3-hydroxybutyrate dehydrogenase 1)
- KLF9 (KLF transcription factor 9)
- FGB (fibrinogen beta chain)
- HNMT (histamine N-methyltransferase)
- CBS (cystathionine beta-synthase)
- OLFM1 (olfactomedin 1)
- PTGS1 (prostaglandin-endoperoxide synthase 1)
- AMOTL2 (angiomotin like 2)
- ZIC1 (Zic family zinc finger 1)
- ATP1B3 (ATPase Na+/K+ transporting subunit beta 3)
- MCF2L (MCF.2 cell line derived transforming sequence like)
- MST1 (macrophage stimulating 1)
- PAH (phenylalanine hydroxylase)
- NDRG1 (N-myc downstream regulated 1)
- PHGDH (phosphoglycerate dehydrogenase)
- H1-0 (H1.0 linker histone)
- CD9 (CD9 molecule)
- TIMP3 (TIMP metallopeptidase inhibitor 3)
- CEMIP (cell migration inducing hyaluronidase 1)
- UGT2B28 (UDP glucuronosyltransferase family 2 member B28)
- CFB (complement factor B)
- MARCKS (myristoylated alanine rich protein kinase C substrate)
- CPS1 (carbamoyl-phosphate synthase 1)
- SORBS3 (sorbin and SH3 domain containing 3)
- AKR1C1 (aldo-keto reductase family 1 member C1)
- SLC25A36 (solute carrier family 25 member 36)
- ERBB3 (erb-b2 receptor tyrosine kinase 3)
- OBSL1 (obscurin like cytoskeletal adaptor 1)
- ALDH6A1 (aldehyde dehydrogenase 6 family member A1)
- BCAM (basal cell adhesion molecule (Lutheran blood group))
- APOM (apolipoprotein M)
- ZNF331 (zinc finger protein 331)

Down-regulated or lower (31):
FOSL1, SHCBP1, SELL, SERPINE1, CCND2, C1orf116, PALLD, KRT14, CENPU, COL1A1, SQOR, PHLDA2, IGF1, SRGN, ACTG2, AREG, CNN1, UPP1, DCN, TPD52L1, CXCL8, EEF1A2, ATP6V1D, SFRP4, HOPX,
SERPINB5, NAT1, ELK3, PTHLH, STK10, ITM2A
